Gene list: PPP4R2
Species: Homo sapiens
Database: Harmonizome dataset LINCS L1000 CMAP CRISPR Knockout Consensus Signatures
Description: protein phosphatase 4, regulatory subunit 2.  (NCBI Entrez Gene Database, 151987)
Link: https://ncbi.nlm.nih.gov/gene/151987
Set type: gene perturbation
Association: gene-gene associations by differential expression of gene A following perturbation of gene B
Measurement: gene expression by L1000 assay

Increased expression (249):
WDR7, GNAS, MAGEA3, DNAJC12, SSBP2, HS2ST1, CADM1, ZMAT3, COG7, KYNU, DHRS2, SLPI, SLC39A8, PRSS21, PEG3, ATF3, TM4SF1, QPRT, AMIGO2, HOMER1, DNAJA3, DLK1, HK2, IDH1, ZNF652,
RAD23B, GCH1, AQP3, SPTAN1, CCDC6, LY75, SOCS2, PDGFC, SYNGR3, GM2A, TREM1, EGR2, CDKN1A, SCG5, MAGEA12, NLRP2, FXYD3, ATP5F1E, DPYD, CNR1, SFTPA2, SORT1, LAMP3, HOPX, CASP10,
PHACTR4, CD4, GSTM3, SNX11, OAS1, GPRC5A, STXBP2, TSPAN31, ACTA2, WFDC1, MCL1, ARHGEF3, COL11A1, ATIC, VPS4B, TXNL1, RHOBTB3, ATP6V1A, KCND3, SKAP2, SEC24A, NARS1, SCARB2, CYB5R1, GTF2H2B,
CTSA, FEZ1, CSRP3, MT2A, ISG15, PRKACB, SOBP, ADARB1, IKBKE, SULT1A1, RRAGD, DAAM1, FOLR1, IL1RAP, CHST1, ATXN1, YWHAB, PHF20, L1CAM, LARP1, LEF1, NIBAN1, S100P, TSC22D1, PACSIN2,
HAL, SCNN1A, GALNT7, SIDT2, AKAP8, C5AR1, SLC2A3, JUNB, UQCRH, MYH10, ZFYVE16, NRCAM, RPN2, KLF9, MNT, CARHSP1, CEACAM6, GBP2, FOSB, FLNA, SFTPD, XIC, MT1F, FKBP10, PIP5K1B,
NSF, MOAP1, PDE3B, GSK3B, MLPH, CRK, ACP5, ATP5MC3, LGALS3BP, TENT5A, CDA, GAPDH, TRIM14, ENPP1, TFAP2C, CLDN10, CD55, TNFAIP3, COL2A1, IFI27, TLR5, CHAC1, HSPA1A, ID1, RIPOR2,
TNFSF4, KIF3B, DPYSL3, ID3, CASP8, S100A7, SLC6A14, GUSBP3, ACP2, SFTPB, KIFAP3, CTSC, SIK1, PODXL, PLBD1, PIP5K1A, LCP1, RIPK2, SFTPC, HSPD1, PLIN3, BPIFA1, VIPR1, CEACAM5, DDX11,
OGFOD1, IRAK3, COMT, MAP4K4, ANK3, NCF2, ANO1, PEG10, ATP9A, NDFIP1, KDSR, RSL1D1, GOT1, WWC1, MSLN, GCHFR, RAB5IF, CMAHP, CTDSPL, VCL, PIK3CB, ELL2, EIF2S3, HMGCS2, ITK,
LIMS1, MMP12, DMXL2, SERINC3, SUSD4, LDHA, TPP1, TTLL12, NMU, IRS2, COX5A, SH3GLB1, RPS27L, CHST15, NCAM1, SLC25A12, LIF, ADO, DYNC1I2, SPTSSA, ZNF271P, OAS2, RAB11FIP1, BST2, GTF2E1,
C5orf22, SORD, TLE4, ATP6V1D, MAL, FASTKD1, NEU1, MEIS1, FN1, NR4A1, UBFD1, OS9, IFI44, CYP27B1, GAD1, AFG2B, ZFYVE26, PPT1, KDM3A, ZNF654, NPTX2, EIF5, PARP12, DLST

Decreased expression (249):
FIS1, PUF60, XPO7, OLFM4, SNCA, ANPEP, AKR1C3, ADIRF, ZBTB18, LTF, MMP1, IGFBP6, SPON2, CTBP2, PTK2, CA2, LGALS4, MMP3, TFPI2, HMGCS1, PDZK1, ENPP2, FBN2, FCGRT, ZDHHC6,
PLAAT3, TPSAB1, APOD, LGR5, HMGB3, GPX3, SDC1, CHEK2, CSTA, LTBP2, VCAM1, MET, CD81, SERPINF1, VTCN1, ADH1B, MFAP2, CXCL12, PAK1, RRAGA, TNC, CCL19, GAS6, PCK1, REG3A,
SFRP1, NTS, CALML4, ARHGEF10, C3, SLC3A1, CYBA, SCRIB, TNFAIP6, ADAM28, KIAA0930, AXL, ALDH1A1, GPX1, SCD5, RARRES1, SYNE3, ASPH, TNNI2, UCHL1, RPS4Y1, UGT2A3, YBX3, CYB5A, ADAMTS1,
KHDRBS3, FBLN2, ARHGAP29, GSTA1, PGGHG, CAV1, LACTB2, REG1A, RAPSN, FHL1, CKS2, RNASE1, LGR4, CXCL14, SLC6A8, ENPEP, PLAAT4, CYP1B1, STEAP1, TBC1D16, ABCB1, WFDC2, CXCL5, ALDH2, TSPYL5,
STK26, MXRA7, EPS8, PDK4, RAB40B, PNKP, MBL2, SPINK4, APMAP, RAD51AP1, TNNT3, CASP1, TXNIP, OTUB1, CAPG, GPRC5B, NPM3, MCM7, ANGPTL4, FADS1, IRF8, AMDHD2, PLS3, SEMA6A, AEBP1,
ANXA13, CD320, ZNF395, SEPTIN10, TSPAN4, DKFZP586I1420, FGF9, MTCL1, NDRG2, ALDOB, HS3ST1, MAD2L1, IGFBP2, HPGD, HMGB1, DMTN, SNRNP70, OPHN1, GNG11, NPEPL1, ACADVL, SLC4A4, DDX39A, BIN1, CCL2,
CDH1, MELK, IPO5, KANK1, SNRPA, NKG7, ALAS2, MSRA, NT5E, PYCARD, CHRDL1, WDR6, SCARB1, DLGAP5, KLRK1, DNALI1, CRABP2, ASRGL1, SDHAF3, GJA1, SYBU, SPARCL1, OAT, CYP3A5, CCDC92,
CKS1B, NME3, JAG2, GNG12, LDOC1, SCD, SNX7, MNS1, ARPP19, ZNF22, COL6A2, TPM2, MYH2, LOX, LGALS3, CCN3, BLNK, PBK, FASN, SI, ABCA8, FXYD2, PERP, S100A4, SEPHS1,
GABRP, MATN2, GPAA1, NT5DC2, SCARA3, CD9, PROCR, PGF, KRT20, BOP1, PILRB, NNMT, RYR1, DEPP1, COQ8A, TFF1, CAVIN3, SQLE, THAP12, FSTL1, RAB38, NMB, TARDBP, MXRA8, SACS,
LY6E, VRK1, FAM149A, G0S2, TCAP, PNN, IGFBP4, MUC2, EREG, PPARG, PLEC, CRYAB, CXCL6, FAM171A1, ELP5, PTP4A3, STK17A, LGALS2, FARP1, KRT14, UBE2S, TMEM176B, ECT2, COMP
